# BRD-K23704908

Organism: Homo sapiens
Source: Harmonizome dataset LINCS L1000 CMAP Chemical Perturbation Consensus Signatures
Set type: small molecule perturbation
Association: gene-small molecule associations by differential expression of gene following small molecule perturbation
Measurement: gene expression by L1000 assay

Increased expression (277):
CDCA3, RPL19, KIF11, XIAP, BUB1, DUSP11, TRMT44, CFI, TMPO, SPC25, MRPL49, BORA, KIF20A, F3, CLEC2B, RS1, S100B, C1R, PLEKHH3, LOC730101, FRYL, PSMD5, RAD21L1, VAMP5, ROR2,
TMT1A, MAGEL2, KDM2A, RBM4B, ELF1, PKD2L2, CUL1, ABHD5, SOX10, DBF4B, SDF2, ADARB2, GGNBP2, ZNF221, ASPM, CKS2, KLHL11, NDUFA8, LATS1, NR2C2, GLT8D2, ARHGAP19, SOX5, HTRA1, IRF9,
MGAT5, ASH1L, HJURP, ANG, FAABTP, PSMB7, PPIA, MPHOSPH10, MBD1, PRODH, CCNB1, MMP10, HROB, RPLP0, DCLRE1A, ETNPPL, PROS1, WNT2B, CBLIF, PRDM4, CDK5RAP2, SLC25A28, PPWD1, CKAP2, PCDHA3,
NCAPD2, RPL17, GML, PTPRC, STXBP1, NDC80, ZKSCAN3, PFKFB1, SP4, PBK, OTC, ZNF460, CCL16, FMO5, PCBP1, SLC35E2B, MMADHC, HNRNPA1, HPR, MRPS30, THNSL2, ZNF24, MAML3, B3GALT4, GRIN2A,
HOXA5, DPY19L1, ZSWIM1, FAF2, DCHS1, CBFA2T2, C2orf68, H1-4, BHMT2, OR7A5, PSTPIP1, AQP1, GJB5, HDAC3, GABPB1, TMEM14A, FGA, BUB1B, TM6SF1, QRICH1, THRB, LZTS1, H2BC9, TMUB2, PSMD12,
PJA2, BAAT, RTCA, CLDND1, CDCA8, EIF1, CALCRL, LAG3, PRPSAP1, SERPING1, NR1H3, RDH16, ATP5F1B, ECI2, KIFBP, ZNF395, NSA2, NFYA, ZNF207, ABCC6, RANBP9, SDS, FGF23, KIF23, DISC1,
RNF4, CDCA4, CYP2C8, ABI3BP, APOL6, ANKHD1, TOP2A, MTO1, ARHGEF5, CCNH, NAT1, CPN2, CPAP, METTL4, CAB39, CYP2C9, PPP2R5A, ABCD3, MYEF2, OR1G1, KCNJ10, MAGED2, SEM1, CITED1, MAPRE1,
DNM3, NFYB, VANGL1, CDC25C, CLEC1A, RBMX, SLC35A1, SVEP1, NUP160, ZNF345, CIDEA, CCNF, RIMS1, CAND1, CPB2, ENPP4, PDPN, HDAC1, ZNF385D, SERPINA6, MAP2K6, REST, TFPI, TUBB4A, ASPA,
RBM39, LHFPL2, DAZAP2, GFRA2, RPL23A, MLLT1, MRPL16, MATR3, CRKL, PPIL6, SOWAHC, GYS2, ASIP, TPX2, EIF1B, CASS4, SNTG2, NCAPH, OIP5, AKR1C2, NDN, LMAN2, ACSM5, MTHFSD, MAGEC3,
F9, FAM13B, MYLIP, DIDO1, BTF3, HOXA4, ITM2A, IL6ST, CUL3, ASNSD1, PTMA, KRTAP2-4, UBE2C, SELENOP, MAP4K1, FGB, C8A, ACACB, ABCB4, ARL6IP5, NTRK1, AANAT, TFG, SOX30, DCC,
RPL7A, HERC2P3, SERPINF1, KIF26B, FBXO2, PTENP1, TRAK1, MRPS22, BMPR2, ZNF778, CERT1, COL15A1, PIK3C2G, CDO1, ARNT, FOXN3-AS2, DNA2, PHIP, KLF3, WBP11, PER3, GLCE, TEX12, ADGRL1, CD69,
CPS1, GPR63

Decreased expression (308):
CRYBB3, PFKFB4, FBXW10B, ZNF639, SPATA31F2P, SIRAL2, ARHGAP26, PTGER1, ZNF783, PHLDA2, HIF1A, HPCAL4, MICAL2, RRP12, DPEP1, OR7C1, CSNK2A1, DVL1, THADA, TASP1, EPM2A, TMPRSS2, NOP56, IPCEF1, PFKP,
SEC23B, OR2B6, AKT3, UNC13A, AGFG1, ITPA, LMAN1L, VEGFA, TNIP1, GNAZ, DNAAF5, EPOR, ESF1, POMGNT1, GRIK4, FXYD2, FBXO22, LINC01565, RAB3B, CNKSR1, PDX1, HKDC1, NCF2, KCNA4, NPY,
PUM3, AEN, INAVA, HSD17B12, ESR2, HTR5A, PRMT3, PANK2, PPIEL, TRPV6, CENPB, FRAS1, CRCP, TNFAIP2, FOSL2, SMURF2, HES2, TMEM158, KDM5C, NAA50, CRIM1, PPP1R14B, GDAP1L1, CLCNKB, CC2D2B,
HEG1, CGREF1, ADAP1, FGF22, CACNA1S, SOAT1, MICAL1, TPM2, TREM1, DDRGK1, SRCAP, SLC5A7, LAMA1, UAP1L1, GLB1L2, QTRT1, ARPC1B, ENO1, MLH3, EBNA1BP2, PCNX2, APRT, IL1B, GSDME, RPH3AL,
GUCA1A, IFT22, FLII, KLK2, FOXE3, XPO6, B4GALT2, ATG10, CTRB2, RAPSN, UBAP2, METTL22, CLPS, PHKB, SMS, MKRN3, HEXA-AS1, GNA12, HES1, RNF216, GLS, ACVR2B-AS1, MOK, CRYGD, PKM,
RBM17, PRDM5, INE1, ACTN1, SNRPA1, IER3, PGLS, MORC1, GPR32, ZNF556, ERCC1, CPLX2, TMEM147, DMTN, AP5S1, LAMA5, SERPINI2, EI24, PDXK, USP32, SMOX, SIRPB1, AOC4P, L2HGDH, POGLUT1,
PTPN11, BOP1, SLITRK2, SBF1, TBL3, TSPYL5, OR7E14P, USP19, RFPL2, AGRN, NADK, JAG1, ADGRB3, BCL2L1, P2RX2, DNPH1, VPREB1, TP53, FAM3C, CAMKMT, IRAK1, ZNF37BP, VTI1B, C5AR2, NAMPT,
IFRD1, DUSP26, DDX54, LILRA2, SNX24, PUS1, CIC, KRT8, GRIA3, EPB41L2, DCX, SLC23A2, CPPED1, ZIC4, ADM, EXOSC1, MAFK, CIB1, INTS11, MEPE, ZNF493, TRAPPC12, CHSY1, FAAH, SLC35F2,
CACNA1I, SH3GLB2, TRAPPC11, PHLDA1, ID4, PRSS8, SCRIB, CCDC33, SLC25A37, TM7SF3, HMBS, MAP2K3, HMHB1, ZNF696, SPTBN2, LYRM1, YARS1, ESRRG, CSPP1, ITGA3, SPAG16, PFAS, ZNF813, WSCD1, GDF15,
SIM2, NPTN, FH, MYH6, CTPS1, PCDHB1, KRTAP1-3, GTPBP4, PLK3, SGCA, SLC4A4, SGSH, RUFY2, TNFRSF14, SLC14A1, MIR9-1HG, DRC8, TAF6, TCEAL4, ZNF93, SPAG1, FAM131B, ZNF692, PDLIM2, PEX10,
ABCA11P, FARP1, GLRX, LY75, POLR2L, SLC19A1, PUS7, KLK3, AHSP, MILR1, AGTPBP1, LRAT, ERI3, INF2, ATR, COTL1, CSNK1G2, NEK4, GNG7, F2RL3, SINHCAF, PDE9A, ADAM9, RAP1GAP2, KRT7,
OSBPL10, CCZ1B, KIFC3, CREB5, CDH22, CAPN1, MYBBP1A, MCOLN3, CELF3, CCDC7, WRAP73, PES1, CSF2, GLRA1, UPK3B, ADCY2, RRP7A, OXSR1, MYO5C, COCH, ZBED2, STK38L, PTCD1, GALE, SLC52A2,
CD68, ZKSCAN7, KYNU, INPP1, PGGHG, EFCAB6, MACROH2A1, AGAP2
